Set: Acamprosate
Species: Homo sapiens
Database: Harmonizome dataset DeepCoverMOA Drug Mechanisms of Action
Link: https://pubchem.ncbi.nlm.nih.gov/compound/71158
Set type: drug perturbation
Association: gene-small molecule associations by differential expression of gene following small molecule perturbation
Measurement: protein expression by mass spectrometry

High expression (100):
- TTLL4 (tubulin tyrosine ligase like 4)
- UBR7 (ubiquitin protein ligase E3 component n-recognin 7)
- TTC7A (tetratricopeptide repeat domain 7A)
- CELSR3 (cadherin EGF LAG seven-pass G-type receptor 3)
- CRYBG2 (crystallin beta-gamma domain containing 2)
- ARHGAP19 (Rho GTPase activating protein 19)
- USP31 (ubiquitin specific peptidase 31)
- AEBP2 (AE binding protein 2)
- PLK1 (polo like kinase 1)
- MARCHF7 (membrane associated ring-CH-type finger 7)
- RNF187 (ring finger protein 187)
- KSR2 (kinase suppressor of ras 2)
- ALG5 (ALG5 dolichyl-phosphate beta-glucosyltransferase)
- BTBD8 (BTB domain containing 8)
- JPT1 (Jupiter microtubule associated homolog 1)
- PTTG1 (PTTG1 regulator of sister chromatid separation, securin)
- FDX1 (ferredoxin 1)
- CNPY2 (canopy FGF signaling regulator 2)
- CCNB1 (cyclin B1)
- KNSTRN (kinetochore localized astrin (SPAG5) binding protein)
- SHANK2 (SH3 and multiple ankyrin repeat domains 2)
- KMT2B (lysine methyltransferase 2B)
- HOXA10 (homeobox A10)
- CKM (creatine kinase, M-type)
- PSRC1 (proline and serine rich coiled-coil 1)
- TBCA (tubulin folding cofactor A)
- NPHP3 (nephrocystin 3)
- ENO1 (enolase 1)
- YBX1 (Y-box binding protein 1)
- SACK1D (scaffolding CK1 anchoring protein D)
- MPHOSPH9 (M-phase phosphoprotein 9)
- RGN (regucalcin)
- ATP5F1D (ATP synthase F1 subunit delta)
- MTFR2 (mitochondrial fission regulator 2)
- ID1 (inhibitor of DNA binding 1)
- CDC20 (cell division cycle 20)
- TMEM147 (transmembrane protein 147)
- SNRNP35 (small nuclear ribonucleoprotein U11/U12 subunit 35)
- TLE1 (TLE family member 1, transcriptional corepressor)
- GNA12 (G protein subunit alpha 12)
- NDUFS6 (NADH:ubiquinone oxidoreductase subunit S6)
- GTSE1 (G2 and S-phase expressed 1)
- ACD (ACD shelterin complex subunit and telomerase recruitment factor)
- ZNF142 (zinc finger protein 142)
- CCNB2 (cyclin B2)
- SET (SET nuclear proto-oncogene)
- ZXDC (ZXD family zinc finger C)
- CLNS1A (chloride nucleotide-sensitive channel 1A)
- UBE2S (ubiquitin conjugating enzyme E2 S)
- SLF1 (SMC5/6 complex localization factor 1)
- DIXDC1 (DIX domain containing 1)
- CTBS (chitobiase)
- SOD1 (superoxide dismutase 1)
- ANP32A (acidic nuclear phosphoprotein 32 family member A)
- CCNA1 (cyclin A1)
- MT2A (metallothionein 2A)
- KIF20A (kinesin family member 20A)
- SLC25A39 (solute carrier family 25 member 39)
- MRPS6 (mitochondrial ribosomal protein S6)
- SKP2 (S-phase kinase associated protein 2)
- HMMR (hyaluronan mediated motility receptor)
- GTSF1 (gametocyte specific factor 1)
- BUB1 (BUB1 mitotic checkpoint serine/threonine kinase)
- RBIS (ribosomal biogenesis factor)
- TPX2 (TPX2 microtubule nucleation factor)
- FAM8A1 (family with sequence similarity 8 member A1)
- INCENP (inner centromere protein)
- CDCA8 (cell division cycle associated 8)
- TSR2 (TSR2 ribosome maturation factor)
- POC1B (POC1 centriolar protein B)
- RABEP2 (rabaptin, RAB GTPase binding effector protein 2)
- PDP2 (pyruvate dehydrogenase phosphatase catalytic subunit 2)
- DYNLRB1 (dynein light chain roadblock-type 1)
- POLR1H (RNA polymerase I subunit H)
- CCNA2 (cyclin A2)
- LZTS1 (leucine zipper tumor suppressor 1)
- CPAP (centrosome assembly and centriole elongation protein)
- ZNF335 (zinc finger protein 335)
- KIF22 (kinesin family member 22)
- MKI67 (marker of proliferation Ki-67)
- ZNF2 (zinc finger protein 2)
- MTBP (MDM2 binding protein)
- DLGAP5 (DLG associated protein 5)
- ZNF543 (zinc finger protein 543)
- SUV39H1 (SUV39H1 histone lysine methyltransferase)
- UBE2C (ubiquitin conjugating enzyme E2 C)
- DOP1A (DOP1 leucine zipper like protein A)
- SUMO3 (small ubiquitin like modifier 3)
- KMT5A (lysine methyltransferase 5A)
- PHF19 (PHD finger protein 19)
- FAM86B2 (family with sequence similarity 86 member B2)
- MIMS1 (mitochondrial inner membrane structural 1)
- CDCA2 (cell division cycle associated 2)
- SMTN (smoothelin)
- TOP2A (DNA topoisomerase II alpha)
- BUB1B (BUB1 mitotic checkpoint serine/threonine kinase B)
- ETV3 (ETS variant transcription factor 3)
- ANLN (anillin, actin binding protein)
- PPP1R12B (protein phosphatase 1 regulatory subunit 12B)
- APEX2 (apurinic/apyrimidinic endodeoxyribonuclease 2)

Low expression (97):
- AZGP1 (alpha-2-glycoprotein 1, zinc-binding)
- PIP (prolactin induced protein)
- PRODH (proline dehydrogenase 1)
- E2F7 (E2F transcription factor 7)
- FAM161A (FAM161 centrosomal protein A)
- ARSD (arylsulfatase D)
- TMEM14C (transmembrane protein 14C)
- ANKS6 (ankyrin repeat and sterile alpha motif domain containing 6)
- APOB (apolipoprotein B)
- TNFSF9 (TNF superfamily member 9)
- NADSYN1 (NAD synthetase 1)
- TMC4 (transmembrane channel like 4)
- ITGAM (integrin subunit alpha M)
- FAM241B (family with sequence similarity 241 member B)
- DNAH9 (dynein axonemal heavy chain 9)
- MDM2 (MDM2 proto-oncogene)
- TUBAL3 (tubulin alpha like 3)
- H1-0 (H1.0 linker histone)
- GFOD1 (Gfo/Idh/MocA-like oxidoreductase domain containing 1)
- TNFRSF10B (TNF receptor superfamily member 10b)
- CD63 (CD63 molecule)
- STARD3NL (STARD3 N-terminal like)
- HMOX1 (heme oxygenase 1)
- FGFBP1 (fibroblast growth factor binding protein 1)
- ADCY5 (adenylate cyclase 5)
- SLC26A6 (solute carrier family 26 member 6)
- MBP (myelin basic protein)
- APOLTP (apolipoprotein lipid transfer particle homolog)
- SLC45A4 (solute carrier family 45 member 4)
- NCOA4 (nuclear receptor coactivator 4)
- SLC7A11 (solute carrier family 7 member 11)
- SLC30A6 (solute carrier family 30 member 6)
- MARCKS (myristoylated alanine rich protein kinase C substrate)
- HFE (homeostatic iron regulator)
- NUDT6 (nudix hydrolase 6)
- NOL3 (nucleolar protein 3)
- YPEL5 (yippee like 5)
- LIPH (lipase H)
- FAM124A (family with sequence similarity 124 member A)
- ZC3H12C (zinc finger CCCH-type containing 12C)
- MCFD2 (multiple coagulation factor deficiency 2, ER cargo receptor complex subunit)
- HMGN4 (high mobility group nucleosomal binding domain 4)
- TMC6 (transmembrane channel like 6)
- TIMP3 (TIMP metallopeptidase inhibitor 3)
- ZNF444 (zinc finger protein 444)
- TYMP (thymidine phosphorylase)
- UBE2L6 (ubiquitin conjugating enzyme E2 L6)
- CHRD (chordin)
- ZBTB41 (zinc finger and BTB domain containing 41)
- MARCKSL1 (MARCKS like 1)
- TCP11L1 (t-complex 11 like 1)
- TTC17 (tetratricopeptide repeat domain 17)
- CHMP4C (charged multivesicular body protein 4C)
- RAB19 (RAB19, member RAS oncogene family)
- ST7 (suppression of tumorigenicity 7)
- B4GALT5 (beta-1,4-galactosyltransferase 5)
- ZNF189 (zinc finger protein 189)
- CCN3 (cellular communication network factor 3)
- FTL (ferritin light chain)
- TSN (translin)
- WHAMM (WASP homolog associated with actin, golgi membranes and microtubules)
- SKIL (SKI like proto-oncogene)
- PRNP (prion protein (Kanno blood group))
- RGP1 (RGP1 partner of RAB6A GEF complex)
- LRP6 (LDL receptor related protein 6)
- C15orf61 (chromosome 15 open reading frame 61)
- LRFN4 (leucine rich repeat and fibronectin type III domain containing 4)
- FAS (Fas cell surface death receptor)
- RGS20 (regulator of G protein signaling 20)
- ETAA1 (ETAA1 activator of ATR kinase)
- GPN2 (GPN-loop GTPase 2)
- PRKX (protein kinase cAMP-dependent X-linked catalytic subunit)
- CRTC3 (CREB regulated transcription coactivator 3)
- CALHM2 (calcium homeostasis modulator family member 2)
- LMBRD1 (LMBR1 domain containing 1)
- IFT70B (intraflagellar transport 70B)
- CSNK1A1L (casein kinase 1 alpha 1 like)
- TMEM135 (transmembrane protein 135)
- MYO1G (myosin IG)
- KIAA0513 (KIAA0513)
- AGPAT4 (1-acylglycerol-3-phosphate O-acyltransferase 4)
- HIVEP2 (HIVEP zinc finger 2)
- BBS7 (Bardet-Biedl syndrome 7)
- ZNF286B (zinc finger protein 286B (pseudogene))
- WDR90 (WD repeat domain 90)
- PPP2R5B (protein phosphatase 2 regulatory subunit B'beta)
- MIB2 (MIB E3 ubiquitin protein ligase 2)
- KIAA1217 (KIAA1217)
- HNRNPC (heterogeneous nuclear ribonucleoprotein C)
- RAP2A (RAP2A, member of RAS oncogene family)
- S100A14 (S100 calcium binding protein A14)
- LAMA3 (laminin subunit alpha 3)
- ARL8A (ARF like GTPase 8A)
- RAPGEF2 (Rap guanine nucleotide exchange factor 2)
- UBL3 (ubiquitin like 3)
- PLEKHB2 (pleckstrin homology domain containing B2)
- MID1IP1 (MID1 interacting protein 1)
